Organism: Homo sapiens
Source: Harmonizome dataset Carcinogenome Chemical Perturbation Carcinogenicity Signatures
Set type: small molecule perturbation
Association: gene-small molecule perturbation associations by differential expression of gene following small molecule perturbation
Measurement: gene expression by L1000 assay

Increased expression (31):
- HERC6 (HECT and RLD domain containing E3 ubiquitin protein ligase family member 6)
- MLLT11 (MLLT11 transcription factor 7 cofactor)
- CHMP6 (charged multivesicular body protein 6)
- HLA-DMA (major histocompatibility complex, class II, DM alpha)
- PLS1 (plastin 1)
- ARL4C (ARF like GTPase 4C)
- P4HTM (prolyl 4-hydroxylase, transmembrane)
- PRR15L (proline rich 15 like)
- LOC122526780 (uncharacterized LOC122526780)
- GLOD4 (glyoxalase domain containing 4)
- CCDC85B (coiled-coil domain containing 85B)
- CHN1 (chimerin 1)
- PAF1 (PAF1 component of Paf1/RNA polymerase II complex)
- CLPX (caseinolytic mitochondrial matrix peptidase chaperone subunit X)
- TIAM1 (TIAM Rac1 associated GEF 1)
- HOOK2 (hook microtubule tethering protein 2)
- DDX60 (DExD/H-box helicase 60)
- ADH5 (alcohol dehydrogenase 5 (class III), chi polypeptide)
- NPDC1 (neural proliferation, differentiation and control 1)
- LPAR2 (lysophosphatidic acid receptor 2)
- ZWILCH (zwilch kinetochore protein)
- NMU (neuromedin U)
- WASF3 (WASP family member 3)
- GNA15 (G protein subunit alpha 15)
- EVL (Enah/Vasp-like)
- PARP1 (poly(ADP-ribose) polymerase 1)
- UNG (uracil DNA glycosylase)
- RHOA (ras homolog family member A)
- DCUN1D4 (defective in cullin neddylation 1 domain containing 4)
- LSM4 (LSM4 homolog, U6 small nuclear RNA and mRNA degradation associated)
- PSMB8 (proteasome 20S subunit beta 8)

Decreased expression (37):
HSD17B11, ZNF586, COG7, HERPUD1, FASTKD5, ITGAE, DHRS7, TIMM9, IARS2, CNDP2, G3BP1, LRRC41, ANKRD10, CAB39, OXA1L, ST6GALNAC2, CRK, TBX2, HSPA8, ZFPM1, ICAM3, FBXL12, ZFYVE16, HOXD10, PYGO1,
NT5C2, KHDC4, NCK2, PCDHGA8, HOXD9, ZNF614, UQCRH, CALCA, DDX6, ZNF276, ATP7A, CYP2F1

Set: CRCGN008_HEPG2_24H:F09
DMSO perturbation at 24 h in HEPG2 (Carcinogenome)
